Set: AE-38-ZM08_1uM
Species: Homo sapiens
Database: Harmonizome dataset NIBR DRUG-seq U2OS MoA Box Gene Expression Profiles
Description: Dose=1uM (Novartis)
Set type: drug perturbation
Association: gene-drug perturbation associations by differential expression of gene following drug perturbation
Measurement: gene expression by RNA-seq

Increased expression (9):
- UQCRQ (ubiquinol-cytochrome c reductase complex III subunit VII)
- RPS12 (ribosomal protein S12)
- RPS17 (ribosomal protein S17)
- COX6C (cytochrome c oxidase subunit 6C)
- RPS29 (ribosomal protein S29)
- UQCR10 (ubiquinol-cytochrome c reductase, complex III subunit X)
- C19orf33 (chromosome 19 open reading frame 33)
- COX7C (cytochrome c oxidase subunit 7C)
- FAU (FAU ubiquitin like and ribosomal protein S30 fusion)

Decreased expression (1):
- SSH3 (slingshot protein phosphatase 3)
